Organism: Homo sapiens
Source: Enrichr library LINCS L1000 Chem Pert Consensus Sigs
Set type: genes differentially expressed after treatment with a drug or compound
Resource: https://maayanlab.cloud/sigcom-lincs/#/Download

Up-regulated or higher (244):
ABHD4, ABHD5, ACAA2, ADAM12, ADAP2, ADM, AKR1B10, AKR1C1, AKR1C2, ALDH3A1, ALKBH1, AMACR, ANXA10, AOPEP, AP1G1, ARAP2, ARC, ARPC5L, ATG3, ATP6V1D, AUTS2, BAG3, BCAS2, BCL3, BGN,
BMP6, C1QB, CACYBP, CBR1, CBR3, CCDC90B, CCL4, CCT5, CD200, CD300A, CDC25A, CDKN1A, CDKN2AIP, CEMIP, CENPX, CHEK2, CHI3L1, CHI3L2, CHL1, CHORDC1, CIAPIN1, CKS2, CLDN10, CNOT4, COPS5,
CRABP1, CRYAB, CTSW, CX3CR1, DEFB1, DEFB4A, DENND1B, DLX2, DNAJA1, DNAJB1, DNAJB2, DNAJB4, DNAJC2, DNTTIP2, DOK5, DUSP2, DUSP3, DUSP5, DYNLL1, EDNRB, EEIG1, EGR1, EIF5, EMC3, EPHX1,
EPHX3, FAM32A, FAM53C, FCER1G, FCGR3B, FCN3, FGF13, FKBP11, FOS, FOSL1, FTH1, GABARAPL1, GABPB1, GADD45B, GCLM, GGH, GLA, GLRX2, GMPS, GPM6B, GPX2, GRPEL1, GRWD1, GSTO1, GTPBP8,
HMG20B, HMOX1, HOXC10, HPF1, HSPA1A, HSPA2, HSPA6, HSPA8, HSPB8, HSPE1, HSPH1, HTATIP2, ID4, IER2, IER5, IFRD2, IL13RA2, ING3, IP6K2, JMJD6, JUN, JUNB, KCMF1, KCTD5, KDM3A,
KEAP1, KYNU, LANCL2, LAT2, LHFPL2, LSM5, LYPD3, MAFB, MAFG, MCM5, ME1, MFAP3L, MMADHC, MRPL18, MRPS31, MS4A6A, MSRB1, MSX1, MT1M, NAA16, NEFM, NME4, NMRK1, NOSIP, NOTCH3,
NQO1, NQO2, NRCAM, NUDT11, NUDT9, NXT2, OSER1, P4HA1, P4HA2, PAPSS2, PENK, PIR, PLEKHO2, PLIN2, PLK2, PMAIP1, POLE2, PRF1, PRRX2, PSMA2, PSMB7, PSMD14, PSPC1, PTS, PUS3,
QPCT, RAB15, RAB5IF, RAE1, RAP2B, RBM22, RBM34, RGS3, RIOK2, RIT1, RND3, RNF114, RPP30, RPP40, RPS27L, RXRA, S100A9, SAP18, SCYL3, SEC61G, SERPINH1, SH3BGRL3, SLC25A20, SLC30A1, SLC7A11,
SLPI, SMAGP, SNRPG, SNX11, SOD1, SPR, SPRR3, SQSTM1, SRSF7, TAC1, TALDO1, TDO2, TDP2, TGFBI, TIMM8B, TIPIN, TMEM11, TNFRSF12A, TPRKB, TPST2, TRAPPC3, TRIP4, TSC22D2, TTC1, TUBA4A,
TUBB2A, TUBD1, TUT7, TWF1, TXN, TXNDC9, TXNL1, TXNL4B, TXNRD1, UBB, UBL5, UFD1, UGDH, WAPL, ZMYM2, ZNF140, ZNF443, ZNF586, ZW10

Down-regulated or lower (247):
A2M, ABAT, ACADM, ACKR3, ACSF2, ADAM9, ADAMDEC1, ADAMTSL3, ADD3, ADH1B, AFF1, AHNAK, AKAP1, ALB, ALCAM, ALDH1A1, ANK2, ANO1, ANXA3, AOC3, AP1G2, APOA1, APOA2, APOD, APOLD1,
AREG, ARHGAP29, ARMCX1, ARMCX2, ARPP19, ASB13, ASCL1, ATP2A2, B4GAT1, BASP1, BHLHE40, BIRC3, C3, C7, CAMK2N1, CCL2, CCL20, CCNA2, CD9, CDC20, CDC42EP3, CDK18, CDKN1B, CELSR1, CHN2,
CHRDL1, CIRBP, CKB, CKM, CLDND1, CLIC5, COASY, COL15A1, COL4A3, COL4A5, CREB3L2, CRIP1, CSTA, CTSH, CXCL10, CXCL11, CXCL13, CXCL2, DES, DHCR24, DMXL2, DNAJC10, DOCK9, DPYSL2, EDEM1,
EDNRA, EFEMP1, EHF, ELOVL5, EREG, ERLIN2, ETS2, F3, FADS1, FADS2, FADS3, FAM107A, FASN, FBLN1, FBN2, FHL1, FN1, FUBP1, GALNT7, GAS1, GPC3, GPD1L, GREB1, GRK5, GSDME,
HHEX, HOXB6, HUWE1, IER3, IFIT1, IFT57, IGF2BP3, IGFBP5, IL1A, IMPDH2, INSIG1, IRS1, IRS2, ISG15, ITGA3, JAG1, KCNK3, KCTD12, KLHL41, KRT18, KRT8, L1CAM, LAMB1, LAMB2, LGALS1,
LGALS3BP, LGR5, LHFPL6, LRIG1, LRRC17, LTBP1, LTBP4, MAGEA3, MAGEA6, MARCKS, MATN2, MEIS1, MFAP4, MGP, MICAL2, MMP9, MSMB, MTA1, MYB, MYC, MYL1, NAV2, NFIB, NFKBIA, NOTCH2,
NPIPB3, NPY1R, NR2F1, NR2F2, NRP1, NT5E, OGN, OLFM4, ORM1, PALLD, PANK3, PAXIP1, PCK2, PDZK1, PDZRN3, PEG10, PEG3, PER1, PFKM, PHGDH, PID1, PKP2, PLA2G7, PLAT, PLCB1,
PLN, PNMA8A, POSTN, PRKCZ, PTGIS, RAB11FIP1, RAB4A, REV3L, RFTN1, RGCC, RGS5, RIN2, RPS4Y1, S100A14, SCNN1A, SEC23A, SELENOP, SEMA3B, SERPINA1, SERPINA5, SFRP1, SGCE, SHMT2, SIK1, SLC19A2,
SLC26A3, SLC35E2B, SLC39A6, SOD2, SORL1, SOX4, SPARCL1, SPTBN1, SRPX, STK39, SULT1C2, SUN1, SVIL, TACSTD2, TARDBP, TCF21, TCL1A, TFF1, TFF3, TFPI2, TFRC, THBS1, TIMM9, TIPARP, TJP2,
TMEM135, TMEM231, TMPRSS3, TMT1A, TMX4, TNNC1, TNNT1, TNS1, TNS3, TOP2A, TPM2, TPPP3, TRIB3, TRIM22, TSC2, TSPAN8, TUBA1A, TUT4, TXNIP, WFDC2, WLS, ZDHHC11

Gene set: Parthenolide
